Organism: Homo sapiens
Source: Enrichr library Sciplex Drug Perturbation Signatures 2025
Set type: genes differentially expressed after treatment with a drug or compound
Resource: https://jaspar.elixir.no/

Up-regulated or higher (500):
AARS1, ABHD18, ACACA, ACBD3, ACTN4, ACTR2, ACYP2, ADAM17, ADAMTSL4, ADGRB3, ADNP, AFG1L, AHI1, AKAP11, AKAP9, ALDH1A2, ANAPC7, ANGPT1, ANK3, ANKRD13C, ANKRD17, ANKRD28, APTX, ARFIP1, ARHGAP12,
ARHGAP15, ARHGAP24, ARHGAP35, ARHGAP4, ARHGEF2, ARID4B, ARL6IP6, ASAP2, ASCC1, ASXL2, ATF5, ATG10, ATG13, ATG5, ATM, ATP11B, ATP13A1, ATP2B1, BABAM2, BCL2L1, BICD1, BMAL2, BPTF, BRCA1, BRCA2,
BRIP1, BRWD1, BTBD7, CAPZA1, CASS4, CBR4, CCDC125, CCDC88A, CCND3, CCNY, CCT5, CD47, CD55, CD58, CDC14A, CDC42BPA, CDC42SE2, CDK19, CDK6, CDKAL1, CELF1, CEP170, CEP350, CEP85L, CFAP97,
CFDP1, CLASP1, CLASP2, CLEC16A, CMBL, CMC1, CNKSR3, CNNM4, CNOT10, CNTNAP2, COP1, COPZ1, CPED1, CPPED1, CRPPA, CSAD, CSDE1, CSNK1A1, CSPP1, CTTN, CUL1, CUL5, CUX1, DCHS2, DCUN1D4,
DESI2, DFFA, DHCR7, DHDDS, DHX36, DIAPH3, DIS3, DLG1, DMD, DNAJC5, DNAJC6, DNHD1, DOCK8, DSN1, DSTYK, DYNC1LI2, DYNLL1, DYRK1A, EDC3, EDEM2, EEA1, EEF2K, EGF, EHBP1, EIF2AK1,
ELAPOR2, ELAVL1, ELP4, EMC3, ENOSF1, ENPP3, EPC1, EPC2, EPHB4, EPS15, ERC1, ETV6, EZH2, EZR, FAF1, FAM117B, FAM13A, FAM184A, FAM222B, FAM53C, FANCA, FASN, FBXL13, FBXO42, FBXO46,
FKBP5, FN1, FNBP4, FRYL, FTO, FYCO1, GABRE, GATAD2A, GCN1, GDNF, GFPT1, GGT7, GMEB1, GOLGA4, GOLPH3, GOPC, GP6, GPATCH8, GPN3, H2AC6, H3-3B, HBS1L, HBZ, HELZ, HERC2,
HERC4, HGSNAT, HIBCH, HIC2, HIVEP1, HLA-E, HMBOX1, HNRNPAB, HNRNPD, HNRNPF, HOMER2, HS2ST1, HSF1, IARS1, IGF2BP2, IGF2BP3, INIP, INO80, IQGAP2, ITGB5, KAZN, KDM4C, KIF13A, KIF13B, KIF18A,
KIF5B, KLHL15, KLHL20, KMT2E, KRT8, LAMP2, LARP4B, LARS2, LATS1, LCLAT1, LCORL, LETMD1, LGALS8, LIMK2, LIN9, LMBR1, LPIN2, LRCH3, LRIF1, LSM14A, LTBP1, LUC7L2, LUC7L3, MACC1, MACF1,
MACROH2A1, MANBA, MAP3K4, MAP4K5, MAST2, MBNL1, MECP2, MED23, MED27, MED28, MEF2C, MFSD12, MIPOL1, MLLT10, MMAB, MMS22L, MPG, MPZ, MRPL20, MRPS25, MYBL2, MYO3B, MYO9B, NAA11, NCAM2,
NCOA1, NCOA2, NCOA7, NDUFA5, NEMF, NFATC3, NFIA, NIPBL, NLK, NMT1, NSMAF, NUP205, NUS1, NUSAP1, NVL, OLA1, ORC3, OSBP, OSBPL8, OXCT1, OXNAD1, P2RX1, P4HB, PAPOLA, PARD3B,
PARP1, PAXBP1, PCED1B, PCMTD1, PDE3B, PDE4D, PDIA3, PEAK1, PER3, PGK1, PHACTR2, PIK3CA, PKD1, PKP4, PLAUR, PLCL1, PLEKHA2, PLEKHA5, PLEKHH2, PLEKHM1, POTEF, PPIG, PPIL2, PPP1R12A, PPP2CB,
PPP2R5A, PPP2R5C, PRKACB, PRKDC, PRPF8, PSMD5, PTBP3, PTGES2, PTP4A2, PTPN2, PTPRB, PUM1, PUS7, QKI, R3HDM2, RAB10, RAB3GAP2, RAB7A, RABEP2, RABGAP1, RABGAP1L, RACK1, RAD18, RALA, RAP1A,
RAPGEF1, RASA2, RBL1, RBM20, RBMX, RBSN, RC3H2, RCOR1, REV1, RFX3, RFX7, RHOBTB3, RICTOR, RLF, RNF138, RPAP2, RPL11, RPL15, RPL27A, RPL31, RPL39, RPS11, RPS9, RRP36, RSRP1,
RTN4, RUNX1, SAMHD1, SBNO1, SCAND3, SCD, SCFD2, SCLT1, SCN9A, SCYL2, SDHA, SDHB, SEC24D, SEC31A, SEC63, SEPTIN11, SERINC1, SERP1, SERPINB6, SETD1B, SF3B3, SH3BGRL, SLC10A7, SLC25A21, SLC25A25,
SLC2A13, SLC2A3, SLC30A5, SMAD2, SMARCAD1, SMARCB1, SMC4, SMG7, SMYD4, SNAP29, SNX25, SNX29, SORCS1, SPATS2L, SPPL2A, SPRED2, SPTA1, SQLE, SREBF1, SREK1IP1, SRPK2, SRRM1, SRSF4, SSH1, SSR1,
SSU72, ST3GAL3, STEAP1B, STING1, STK24, STON2, STRBP, STX18, STXBP5, SUGCT, SYAP1, TACC1, TAPT1, TARS3, TBC1D22A, TBC1D5, TBCD, TBK1, TDG, TECR, TENM1, TET1, TFCP2, TFPI, THEM4,
THRAP3, THRB, TIAM2, TKT, TLK1, TM9SF2, TMBIM6, TMEM117, TMEM135, TMEM156, TMEM165, TMEM184C, TMEM263, TNFRSF10B, TNRC6A, TOP2A, TRA2A, TRAK1, TRAPPC9, TRIM27, TRPC1, TRPS1, TRRAP, TSG101, TTBK2,
TTL, TUT4, TWSG1, TXNRD2, UBA52, UBAC2, UBE2D3, UBE2H, UBE2L3, UBE2O, UBN2, UBR5, UBXN2A, UBXN7, UNK, URB1, USP15, USP22, USP37, USP39, USP49, USP8, USP9X, UTRN, VEPH1,
VPS13D, WASF1, WSB1, XKR3, XPO1, XRCC5, YWHAZ, ZBTB20, ZBTB7A, ZEB2, ZMIZ1, ZMYM4, ZNF100, ZNF148, ZNF207, ZNF251, ZNF33B, ZNF490, ZNF609, ZNF75D, ZNF766, ZNF800, ZNRF2, ZUP1, ZYG11B

Down-regulated or lower (499):
AATF, ABCB10, ABCB9, ABCC5, ACSL4, ACSM3, ADCY7, ADD3, ADGRV1, ADTRP, AEBP2, AGAP1, AGO1, AGO3, AHCTF1, AIG1, ALG13, ANAPC16, ANAPC5, ANK1, ANKFY1, ANKRD27, ANLN, ANP32B, ANTXR2,
ANXA4, ANXA7, AP3D1, ARB2A, ARHGAP5, ARHGAP6, ARID1A, ARID2, ARIH2, ARL15, ARPC1B, ASPM, ATAD2B, ATP11A, ATP13A3, ATP1B3, ATXN7L1, AXIN1, AZIN1, BAG4, BAZ1B, BIRC5, BLTP3B, CAB39, CALN1,
CALR, CAMSAP1, CAPN1, CAVIN1, CBFA2T2, CCAR1, CCDC12, CCDC47, CCNI, CCT2, CD151, CD2AP, CDC27, CDIN1, CENPC, CENPP, CEP95, CERS6, CERT1, CFH, CHCHD10, CHD4, CIAO2A, CLINT1, CLIP1,
CLNS1A, CLSPN, CLTC, CMIP, CMPK1, CMSS1, COMMD1, COMT, CORO1C, COX8A, CRADD, CSNK2A2, CTNNA1, CTNND1, CTSC, CYP20A1, CYRIB, DBF4B, DCAF6, DDHD1, DDX46, DDX6, DENND1A, DENND4A, DIS3L2,
DLGAP3, DLGAP4, DNAJC2, DNM2, DOCK6, E2F3, ECD, ECPAS, EEF2, EGFL7, EGLN1, EIF4B, EIF4G2, EIF4G3, ELF2, ELOF1, ELP6, ENO1, EP300, EPRS1, ESCO1, ESYT2, ETFA, EVI5, EXOC4,
EXOC6, FAM120A, FAM168B, FANCD2, FASTKD1, FBXO34, FCHO2, FGF13, FHIT, FKBP15, FLNB, FNDC3B, FOSL1, FRMD8, FUT8, FYN, GABPB1, GABRG3, GAN, GAPDH, GAPVD1, GART, GBE1, GCC2, GNA12,
GNAQ, GOLGB1, GPBP1, GPC5, GPHN, GRB2, GSE1, GTF2I, GTF2IRD1, H2AZ2, HBG2, HCFC1, HERC1, HIF1A, HIP1, HMGCS1, HNRNPA3, HNRNPU, HOMER1, HSDL2, HSP90AA1, HSPA8, HSPA9, IARS2, IL27RA,
ILRUN, IMMP2L, IMMT, INPP4A, IPO7, IPO9, IQGAP1, IREB2, ITFG2, ITGB1, JAK2, JMJD1C, KCMF1, KCTD11, KCTD20, KHDC4, KHDRBS1, KIAA0319L, KIDINS220, KIF14, KIF20B, KIF3B, KIFC3, KLHDC10, KLHL22,
KMT2A, KMT2C, KNL1, KPNB1, KRIT1, LARP1, LARP4, LCOR, LDLR, LIMS1, LOC112694756, LRBA, LRP12, LSG1, LUZP1, LY6E, LYRM4, MAML2, MAP3K2, MAP3K5, MAP4, MAPK1, MARCHF3, MARCHF6, MCAM,
MCCC1, MCMBP, MDN1, MED12, MED13, MED15, MEGF8, MEIOB, MGAT5, MICU1, MOB1B, MORF4L2, MPZL1, MRPL48, MRPS27, MRTFA, MRTO4, MTF2, MTHFD1, MTHFD1L, MTREX, MUSK, MYLIP, MYO1D, NALF1,
NAPG, NBEAL1, NCAPD2, NCOA3, NDUFAF2, NEBL, NEMP1, NFAT5, NIBAN1, NKTR, NMU, NOC2L, NOL10, NOLC1, NOP58, NPAT, NPEPPS, NQO2, NR2C1, NR2C2, NR2F6, NR6A1, NSD1, NT5DC2, NUCB2,
NUMB, NUP160, OGA, ORAI2, ORC5, OSBPL3, P2RX4, PA2G4, PACS1, PALS2, PBRM1, PCM1, PHC2, PHYKPL, PIAS1, PICALM, PITPNB, PITRM1, PKM, PKNOX1, PLA2G12A, PLEC, PLIN4, POLR1A, PPIB,
PPM1G, PPP1R13L, PRDM10, PRKAR1B, PRKAR2A, PRKAR2B, PRKCA, PRKCI, PRMT5, PSEN1, PSMA1, PSMA3, PSMB7, PSME4, PTBP2, PTRH2, PTTG1IP, PXDN, PYCR1, QRICH1, QSOX1, R3HDM1, RAB11FIP1, RAD51B, RAI1,
RAI14, RANBP10, RASSF3, RBM15, RCL1, RDH11, RERG, REV3L, RFWD3, RHAG, RHBDD2, RHCE, RIPOR3, RNF19A, RNF216, RNFT2, RNGTT, RORA, RPL13A, RPL18, RPL19, RPL28, RPL29, RPL30, RPL5,
RPLP0, RPS21, RPS29, RPS5, RPS6, RREB1, RRM2, RRP1B, RSL24D1, RTF1, RTN3, RUFY2, RYBP, SAMD4A, SAMSN1, SATB2, SBF2, SCAF4, SCARB1, SCYL1, SEC13, SEC14L1, SEC24B, SELENOI, SEMA4B,
SEPTIN9, SET, SETD5, SETDB1, SETX, SFPQ, SFXN5, SHARPIN, SHLD1, SIK3, SIPA1L3, SLA2, SLC11A2, SLC20A2, SLC25A13, SLC25A16, SLC25A2, SLC25A5, SLC27A4, SLC2A1, SLC37A3, SLC44A2, SLC7A1, SMAD3, SMC1A,
SMURF1, SMYD3, SNRPA, SON, SP100, SP3, SPAG9, SPTAN1, SPTLC2, SRPK1, SRRM2, SSBP2, SSBP4, SSH2, SSRP1, ST6GAL1, STAG2, STAT5A, STAT5B, STIM1, SUN1, SUSD6, SUZ12, TAC4, TACC3,
TAF3, TAOK1, TBL1XR1, TCF3, TESK2, TET3, TFRC, TGFB1, TGOLN2, TIMM23B, TMC6, TMEM245, TMOD3, TNIK, TNKS, TNPO1, TOP1, TPM3, TPR, TPST2, TPX2, TRIM14, TSPAN14, TTC28, TTC3,
TTC7B, TTF2, TYW1, UBE2G2, UBE2N, UBE2R2, UBE3C, UBE3D, UBP1, UBR4, UCHL5, UQCRH, USP12, USP14, USP20, USP25, USP32, USP48, VCL, VDAC2, VKORC1L1, VMP1, VPS41, VWDE, WDFY2,
WDR7, WRN, XPO7, XPR1, XRCC2, YES1, YWHAQ, ZBTB35, ZC3HAV1, ZC3HC1, ZDHHC14, ZDHHC5, ZFAND3, ZFPM2, ZKSCAN1, ZMYM5, ZMYND8, ZNF274, ZNF318, ZNF407, ZNF789, ZNF804B, ZSWIM6, ZYG11A

Set: K562 TIE2 KINASE INHIBITOR 100NM 24H
